Gene list: Screen Isoginkgetin Blocks Elongation GSE86857 22
Species: Homo sapiens
Database: Enrichr library RNAseq Automatic GEO Signatures Human
Study: GSE86857
Set type: genes differentially expressed between conditions of a GEO RNA-seq study

Up-regulated or higher (250):
EEF2 RPS7 FBN1 UBC CYCS TLN1 EDIL3 WDR1 XRCC6 UBB TMSB10 TUBB CLU OXCT1 PXDN FTL FN1 PSMA7 ITGAV ARF1 FOLR1 UBA52 RPL24 RPS14 PSMB3
YWHAQ LAMB1 GNAS RPL35 HSPD1 RPS3 ARPC4 RPL27 RPS27 ARL6IP1 RPL37A H2AZ1 ENO1 XRCC5 ATP5MC2 ANXA1 FBLN1 RPS6 SERBP1 CTNNA1 KRT17 ATP5F1B RPS15A VIM CDKN2A
HSPB1 MGST1 FAU EIF5A ARF4 CAPN2 ATXN10 RAB7A BASP1 RPL37 TKT CFL1 ITGB1 ZPR1 LAMP1 CLTA PTMA MORF4L2 CD44 EEF1A1 GNAI2 RPS24 RPLP0 COTL1 UQCRH
P4HB LDHA RPS5 PLP2 MIF STRAP RPL7 BTF3 HDLBP SKP1 PERP CSDE1 PHB1 DSTN ACTN4 LGALS1 GANAB TPM1 TPM4 COX8A VCP ALCAM CD59 B4GALT1 ATP6V0C
CAV1 ST13 SRP9 OAZ1 YBX1 SZRD1 PFN1 PRDX1 CD63 COXFA4 DYNLL1 FSCN1 STMN1 ANXA5 NUCKS1 HINT1 SPINK6 ARPC2 RPL41P2 NPM1 RPL11 RPS9 TPM3 RPS15 RPL36
CDC42 CHCHD2 GSTP1 ATP1A1 PGAM1 FLNA TPI1 MRFAP1 RPL9P8 MTPN NME2 NDUFS5 COL4A1 VDAC1 AP2B1 H3-3A RHOA GDI2 RPL34 TMA7 RPS4X RPS16 DAP CKS2 SRP14
RPS23 MYL6 RPS12 RPL29 NUCLEOLIN B2M ACTB APP RPLP1 EEF1G BSG RPL6 ALDOA GAPDH TPM2 RPL14 PTMS TXN RPS27A RPL30 RPL39 HLA-C SURF4 PPIA YWHAE
SLC25A5 PEBP1 PLS3 KDELR2 HLA-B CALM3 TMSB4X PRELID1 TUBA4A S100A4 ANXA2 NQO1 CD47 COL4A2 TMBIM6 RPS10 RPS19 COL5A1 EIF4H CD24 CCT5 ATP5MF PRDX5 DNAJA1 TUBB4B
MYO10 SNRPD2 TAGLN TIMP2 RPL19 S100A6 MCAM MYL12B RPS25 GHITM TCP1 PPIB HSPE1 TXNDC5 YWHAZ CLIC1 GALNT1 MYL9 RPL15 CTNNB1 CNBP TGFBI SINHCAFP3 FSTL1 FKBP4
LDHB RPS29 PSAP CAP1 C1QBP LRRC59 TUBA1B SUB1 UQCRQ S100A11 RPL26 ACTG1 RPS17 RPS21 MSN RPL8 TAGLN2 ACTR3 HMGB1 RPS26 CAPZB EIF3I YWHAG FTH1 BTBD9

Down-regulated or lower (250):
LRIG2, LAMA3, H2BC15, RPL17, RP11-488L18.4, AC010970.2, C19orf48P, HSPA8, SRGAP1, GLRX5, ZMYM2, H3C15, DNAJB12, ADGRE2, ZNF75A, MIPOL1, CHD7, DDX39B, POLR2J3, DNASE1, ZNF562, TBX3, ANKRD36, RP11-47I22.4, ZFP91-CNTF,
RAB26, NAV3, COX7C, SUZ12P1, ZNF347, SETD6, TPT1, AJM1, TEKTIP1, H2BC8, AKAP13, ZFHX3, H4C5, NOP53, C4orf36, RBMX, RPS8, RPL18A, KDM2B, PHB2, CCDC169, RAD51D, CUL9, H2AC19, CLK3,
SSBP2, SACK1A, SULT1B1, PRTG, SNHG33, GAREM2, H1-4, C15orf40, ANK3, CACNA1A, SNHG32, DKC1, NBPF20, PDE10A, ZNF557, KDM6A, CARD9, NCALD, RASEF, KIAA0825, ZBTB25, SPIRE2, FANCA, PHLPP2, ATXN3,
ENKD1, RPL4, ZNF133, RPL13, TMC5, RABGGTB, RPL22L1, PRSS12, SLC27A3, LINC03040, DGCR8, PLEKHA6, EML2, SMG1P1, DKK1, ARRDC1, H2BC18, MST1, H3C10, MCMDC2, RPL10, USP8, H4C11, FSD2, SLC27A1,
RPS2, SHF, RP11-286N22.8, FRK, NOP56, JAM3, AP000347.2, WFIKKN1, RPSA, PCNT, NEDD4, TTI2, H4C15, SIAE, H2AC8, INTS6, RPS20, WHAMMP3, ZNF354B, EIF4A1, P2RX5-TAX1BP3, MYPN, ZCCHC8, SHISA9, MDM4,
RPL7A, TAS1R3, ATG16L2, AUP1, RPL21, SGK1, PTCH2, TSPAN8, SLC25A45, WDPCP, MOK, TRMT5, NBPF10, ZNF587B, H2BC4, RPL3, H4C16, RPAP2, POLH, HINFP, SMG1P2, PCSK6, TFAP2A, ZNF333, H2BC5,
CFLAR, CSKMT, EIF4A2, H2BC7, SMG1P4, PLCG2, GNL3, VMP1, KAT7, SFT2D2, H2AC20, MZF1, TMEM107, SLC12A3, ARID5B, TMEM42, RPL27A, BRWD1, H2BC9, MPHOSPH9, H3C8, RPS3A, VEGFA, DBP, H2AC18,
H2AC6, RIMKLB, CFAP54, ESRP2, PFAS, TAF1D, HINT3, ZIC5, RACK1, SNX22, STK11, GRAMD4P3, RPL5, ZNF8, ASS1, RPS13, MOV10, MTRNR2L1, BRF1, H4C9, DRC9, PRDM15, TBC1D8B, RP11-864I4.1, AFG3L1P,
RP11-10O17.1, RPS11, H4C8, WDR74, ADCY9, RNF207, LRRC37A4P, SEMA4D, ACVR2B, MST1R, ENOSF1, RPL23, ZNF432, ZDHHC23, BEST1, H2BC26, CDC5L, RIMBP3C, H4C14, HLA-DQA1, CYSLTR1, ABCC2, ODF2L, ZNF638, KLLN,
RP1-34B20.21, H2AC13, RPL32, B3GNT7, ZNF397, RPL13A, CCNL1, H2BC21, GUCY2EP, RPL23A, RGS16, SPATA17, H3C14, SCYL3, MORN1, SPPL2B, H2AC11, NOPCHAP1, FASTKD4, NEUROD2, CSAD, RANBP1, CCDC144A, H2AC25, CCZ1B
